CPC014 HT29 6H-t5323840-10.0
Homo sapiens, Enrichr library LINCS L1000 Chem Pert

Set type: genes differentially expressed after treatment with a drug or compound
Resource: https://clue.io/

Up-regulated or higher (26):
- ICAM3 (intercellular adhesion molecule 3)
- SH3BP5 (SH3 domain binding protein 5)
- ALDOB (aldolase, fructose-bisphosphate B)
- AMZ2 (archaelysin family metallopeptidase 2)
- HUS1 (HUS1 checkpoint clamp component)
- GJB5 (gap junction protein beta 5)
- ARHGAP28 (Rho GTPase activating protein 28)
- ALDH3A1 (aldehyde dehydrogenase 3 family member A1)
- SYNGR3 (synaptogyrin 3)
- DSG2 (desmoglein 2)
- PTK2B (protein tyrosine kinase 2 beta)
- BCAN (brevican)
- ABCA1 (ATP binding cassette subfamily A member 1)
- HEMK1 (HemK methyltransferase 1, mitochondrial release factors N(5)-glutamine)
- BOP1 (BOP1 ribosomal biogenesis factor)
- GPR22 (G protein-coupled receptor 22)
- FN1 (fibronectin 1)
- CACFD1 (calcium channel flower domain containing 1)
- APOE (apolipoprotein E)
- POLD4 (DNA polymerase delta 4, accessory subunit)
- ALDH3A2 (aldehyde dehydrogenase 3 family member A2)
- EDEM3 (ER degradation enhancing alpha-mannosidase like protein 3)
- CEP76 (centrosomal protein 76)
- HDC (histidine decarboxylase)
- ANKRA2 (ankyrin repeat family A member 2)
- AMDHD2 (amidohydrolase domain containing 2)

Down-regulated or lower (20):
- ANGEL2 (angel homolog 2)
- AP3S2 (adaptor related protein complex 3 subunit sigma 2)
- AURKA (aurora kinase A)
- CALM1 (calmodulin 1)
- EPHX2 (epoxide hydrolase 2)
- GTF2H2B (general transcription factor IIH subunit 2B (pseudogene))
- HFE (homeostatic iron regulator)
- IGFBP1 (insulin like growth factor binding protein 1)
- RETREG2 (reticulophagy regulator family member 2)
- SKIC2 (SKI2 subunit of superkiller complex)
- SPAG7 (sperm associated antigen 7)
- TMCO1 (transmembrane and coiled-coil domains 1)
- TP53BP1 (tumor protein p53 binding protein 1)
- ZNF783 (zinc finger protein 783)
- ZNF787 (zinc finger protein 787)
- ZNF79 (zinc finger protein 79)
- ZNHIT2 (zinc finger HIT-type containing 2)
- ZNHIT3 (zinc finger HIT-type containing 3)
- ZNHIT6 (zinc finger HIT-type containing 6)
- ZSCAN12 (zinc finger and SCAN domain containing 12)
